Gene set: (S)-Crizotinib_MIA PaCa-2
Species: Homo sapiens
Database: Harmonizome dataset Tahoe Therapeutics Tahoe 100M Perturbation Atlas
Description: (S)-Crizotinib perturbation in MIA PaCa-2 cell line (Tahoe Therapeutics)
Set type: drug perturbation
Association: gene-drug perturbation associations by differential expression of gene following drug perturbation
Measurement: gene expression by RNA-seq

Increased expression (100):
DST, SCD, GBE1, ERRFI1, NAMPT, NPM1, RASSF8, HNRNPU, PSD3, RAB27B, ATP13A3, NPAS2, EEF1A1, SLC4A7, EREG, WWTR1, WDR43, MACF1, BIRC2, SYNCRIP, SOD2, EHBP1, EZR, LRRC49, BCAR3,
TNS3, HDAC9, SFPQ, SERINC1, ACACA, HMGCR, KCNMA1, ANKRD36, ERC1, EFNA5, YWHAQ, RAD51B, TSC22D1, HNRNPH1, DOCK11, UBE2E3, G3BP1, ARHGAP5, ETNK1, FDPS, PDE10A, ITGB1, QKI, ZFAND3, BZW1,
DNAJB6, PRELID2, PUM1, CSMD3, ANKRD11, DNER, ADARB1, CTNNA1, TXNRD1, YWHAG, SLC20A1, YWHAE, KDM4C, PPP2R2A, TMEM41B, SLCO1B3, SRSF5, NAV2, TOP2B, CDC73, HSPA8, DYRK1A, SQSTM1, TP63, MEMO1,
RAI1, SDK1, DENND1A, RCOR1, RUNX1, PIAS2, ACSL3, ADIPOR2, ZNF292, KDM3A, DHX9, CHD1, XRN2, YWHAZ, LUC7L2, ELOVL5, HNRNPM, CYP51A1, RPS7, KPNA1, SCAF4, MAT2A, OGT, HMGCS1, RHOA

Decreased expression (100):
GAPDH, VIM, PTMA, HSP90B1, MT2A, TMSB10, PABPC1, FTL, TXNIP, RPL35A, GPRC5A, HMGA1, RPS6, SLC38A2, ACTG1, P4HB, MAP1LC3B, MT1X, RPS8, CANX, RAB7A, TNFRSF6B, SERPINE1, PDIA3, POTEF,
HLA-B, MT1E, TPT1, HSP90AB1, TM4SF1, PFN1, NUCKS1, SRRM2, LOC112694756, EGR1, PHLDA1, CD44, GCLM, CALR, ERO1A, RPL8, RPL12, UBC, RPS19, IFITM1, S100A9, PHLDB2, S100A10, RPL28, EIF2AK2,
RPS23, VDAC1, ZFP36L1, SRGN, HSPA5, AKAP9, NDRG1, IFI6, KTN1, PKM, RPLP1, HSP90AA1, WDR45B, RPL19, RPL5, RPL36A, LMAN1, DEK, HSPA9, P4HA1, RPL31, RPLP2, RPS13, RPL36, FBXO11,
EIF4A1, SEPTIN7, MYADM, ADAR, RPL34, PTPRF, GLG1, WASF2, SMC4, POLR2A, TPI1, RPS29, RPS10, RPS14, PARP14, B2M, JMJD1C, SMURF2, EEF2, KHDRBS1, TIMP2, RPL26, GART, RPS25, ADGRG6
